Organism: Homo sapiens
Source: Enrichr library RummaGEO DrugPerturbations 2025
Set type: genes differentially expressed after treatment with a drug or compound
Resource: https://rummageo.com/

Up-regulated or higher (1496):
AAMP, AARD, ABAT, ABCA4, ABCB6, ABCB8, ABCC5, ABCD1, ABCD4, ABCF3, ABCG1, ABCG2, ABHD14A, ABHD15, ABHD8, ABLIM3, ACAP3, ACKR2, ACKR3, ACO2, ACOXL, ACP2, ACSF2, ACSS1, ACSS3,
ACTRT3, ACYP2, ADAM10, ADAM23, ADAMTSL4, ADCK1, ADCK2, ADCK5, ADCY6, ADGRB2, ADGRF4, ADGRF5, ADGRL2, ADPRHL1, ADRA1B, AFAP1, AFAP1L2, AGAP1, AGPAT1, AGTRAP, AHI1, AHSA1, AIFM2, AKAP12, AKAP8L,
AKR1B1, AKT1, AKT1S1, AKT3, ALDH16A1, ALDH1A3, ALDH1L1, ALDH3A2, ALDH5A1, ALG11, ALG12, ALG3, ALKBH1, ALKBH3, ALPP, AMDHD1, AMIGO1, AMOT, AMOTL1, AMPD2, ANAPC16, ANGPT1, ANK2, ANKMY1, ANKRD13B,
ANKRD13D, ANKRD34B, ANKRD9, ANKS6, ANO3, ANO6, ANTXR1, ANXA11, ANXA8L1, AOPEP, AP1M2, AP2A1, AP3S2, AP5B1, APMAP, APOBEC3B, APOBEC3C, AREL1, ARFGAP2, ARFGEF3, ARG2, ARHGAP23, ARHGAP27, ARHGAP39, ARHGEF1,
ARHGEF11, ARHGEF17, ARHGEF28, ARID3A, ARL17B, ARL8A, ARSG, ARSI, ASCC1, ASPHD1, ASPSCR1, ATF6B, ATG13, ATG4B, ATG4D, ATN1, ATOX1, ATP1A4, ATP5F1C, ATP5ME, ATP6V0C, ATXN2L, ATXN7L2, AURKAIP1, AXIN1,
AXL, AZIN2, B3GLCT, B3GNT3, B4GALT5, BACE2, BAD, BAG5, BAG6, BAHD1, BARX2, BATF, BBS1, BCAM, BCAT2, BCL2, BDH1, BFAR, BICDL1, BID, BLVRB, BMERB1, BMP8A, BOK, BOLA2-SMG1P6,
BPGM, BRD1, BRD4, BRSK1, BSCL2, BSG, BTBD3, C10orf67, C12orf57, C19orf53, C1orf198, C1orf21, C1QL3, C1S, C20orf204, C22orf23, C2CD2, C5orf22, C5orf58, C6orf132, C6orf136, C6orf15, C6orf89, C8orf82, CABLES2,
CACNA2D1, CACNG1, CACNG4, CACNG8, CADM4, CADPS, CALML5, CAMK1D, CAMK2G, CAMK2N1, CAMK2N2, CAPN1, CAPN13, CARMIL3, CASKIN2, CASQ2, CBX2, CBX7, CCDC12, CCDC120, CCDC126, CCDC127, CCDC157, CCDC92, CCDC9B,
CCN3, CCND3, CCR2, CCZ1B, CD101, CD163L1, CD177, CD200, CD22, CD2BP2, CD81, CD82, CD99, CDC16, CDC34, CDC42BPB, CDC42EP4, CDH23, CDIPT, CDK11A, CDK3, CDK5, CEBPA, CEBPB, CELSR2,
CERS1, CERS4, CES1, CGAS, CHGA, CHLSN, CHORDC1, CHPF, CHRM3, CHST14, CITED4, CKAP4, CLCC1, CLCN1, CLCN2, CLCN7, CLEC18A, CLEC2L, CLINT1, CLN3, CLPTM1, CLSTN1, CLU, CMAS, CNFN,
CNKSR2, CNNM3, CNOT3, CNPY3, CNRIP1, CNTN5, COA8, COG7, COL12A1, COL6A2, COLEC11, COLGALT2, COMMD5, COPE, COPS7A, COX6B1, COX6C, COX7A2L, COX7B2, CPA4, CPAMD8, CPPED1, CPSF1, CPT1A, CPTP,
CPVL, CR2, CRACDL, CREBBP, CREG1, CRIM1, CRISP3, CRTAP, CRTC1, CSAG1, CSAG2, CSAG3, CSDE1, CSF1, CSF2RA, CSGALNACT1, CSGALNACT2, CST3, CTAG2, CTDSP1, CTDSPL, CTF1, CTIF, CTSB, CTSZ,
CUL3, CUTA, CXCL16, CYB561, CYB561A3, CYB561D1, CYB5R3, CYP26B1, CYP27C1, CYP2C8, CYP2F1, CYP4F11, CYP4F3, DAB2IP, DACH1, DAG1, DBNDD2, DCAF8L2, DCDC2, DCTN5, DCUN1D2, DDR1, DGAT1, DHPS, DHRS12,
DHRS13, DHRSX, DIO2, DIO3, DLG1, DLG5, DMD, DMPK, DMWD, DNAJB1, DNAJB12, DNAJC10, DNAJC15, DNAL4, DOCK11, DOCK3, DOCK8, DRC9, DTNB, DUOXA1, DUSP28, DVL3, DXO, DYNC1H1, DYNC1I2,
DYRK4, EBAG9, EEF1A1, EEF1AKMT4, EEIG1, EFL1, EGFL7, EIF2AK1, EIF4EBP2, EIF4ENIF1, EIF5A2, ELAPOR2, ELF5, EMC10, EMC3, EMC4, EML1, EML6, EMP1, ENOX1, EP300, EPB41L4A, EPDR1, EPHA1, EPHB6,
EPHX3, EPPK1, ERAP2, ERC1, ERCC1, ERGIC1, ERGIC3, ERMAP, ESYT3, ETHE1, EVA1C, EXOC3, EXOC7, EXT2, F2RL2, F8A2, F8A3, FA2H, FAAP20, FADS2, FAM107B, FAM110C, FAM174B, FAM20B, FAM234A,
FAM32A, FAM50B, FAM53C, FAM81B, FAM89B, FARP1, FAT3, FBF1, FBH1, FBLN1, FBLN5, FBP1, FBRS, FBXL16, FBXL19, FBXL6, FBXO2, FBXO27, FBXO41, FBXO44, FBXO46, FBXW4, FBXW8, FEM1B, FEZF1,
FGD3, FGF12, FGFRL1, FHDC1, FILIP1L, FIZ1, FKBP14, FKBP2, FKBP9, FKRP, FLOT2, FMNL1, FOXB1, FOXI1, FOXJ2, FOXRED2, FRAS1, FRMPD2, FRY, FSCN1, FSTL1, FSTL5, FTCDNL1, FTH1, FTL,
FURIN, FUZ, FXYD3, FYN, FYTTD1, FZD1, FZD7, GABBR1, GABRA3, GALNS, GALNT1, GALNT10, GALNT11, GALNT14, GALNT15, GALNT17, GAS1, GATA3, GATM, GCAT, GCDH, GCNT4, GDA, GDE1, GDI2,
GET4, GFER, GFUS, GGA1, GGA3, GGTLC1, GHDC, GHITM, GIT1, GJA5, GJB5, GLB1, GLB1L3, GLI4, GNA14, GNAO1, GNAS, GNB1, GNB4, GNE, GNL1, GOLPH3, GORASP1, GORASP2, GPAA1,
GPC1, GPC4, GPNMB, GPR137, GPR153, GPR161, GPR37, GPR63, GPRIN2, GPX3, GRAMD2A, GRAMD4, GRHL2, GRIA3, GRID2, GRINA, GSDMD, GSDME, GSK3A, GSTK1, GSTM3, GSTM4, GSTP1, GSTT2, GSTZ1,
GTF2H1, GTF3C1, GTPBP1, H3-5, HACD4, HACL2, HCST, HDAC10, HEBP1, HEBP2, HEG1, HEXA, HEY2, HFE, HIGD2A, HIVEP1, HMSD, HOMER3, HOOK2, HPS5, HR, HRNR, HS6ST1, HSF1, HSPA12A,
HSPA1A, HSPA1L, HSPA2, HTATIP2, HTATSF1, HTR1D, HTR2C, HTR7, HTRA1, HTRA3, HYDIN, ICAM1, ICAM3, ICOSLG, IFI30, IFT20, IFT27, IFT43, IFT54, IGF2BP1, IGFBP5, IGFBP6, IGSF3, IGSF8, IGSF9,
IL18R1, IL27, IL36RN, ILRUN, INA, INSL3, INTS15, IP6K2, IQANK1, IQCE, IQSEC1, IRF2BP1, IRS2, IRX3, ITFG2, ITGB4, ITGBL1, ITPK1, ITPRID2, JAGN1, JAKMIP3, JDP2, JOSD1, JOSD2, JPH2,
JRK, JUND, KANK4, KAT5, KAT8, KATNAL2, KATNIP, KAZALD1, KAZN, KBTBD4, KCNC4, KCND2, KCNH5, KCNJ11, KCNJ4, KCNK4, KCNMB3, KCNN4, KCTD17, KCTD20, KDELR1, KEAP1, KHDC1, KIAA0319, KIAA1191,
KIAA1549, KIF13A, KIF5C, KIFBP, KIFC2, KIN, KLC1, KLC3, KLF12, KLHL26, KLK5, KLK6, KRT33B, KRT5, KXD1, LAMP1, LAMTOR5, LAPTM4A, LARGE1, LARP4B, LCMT1, LEF1, LEMD2, LGALS12, LGI3,
LGR5, LHFPL1, LHX4, LIMCH1, LIPT2, LITAF, LLGL1, LMAN2, LMBR1, LMF1, LMF2, LMO2, LPAR2, LPCAT2, LPL, LRFN3, LRP12, LRP1B, LRP3, LRP5, LRPAP1, LRRC14, LRRC23, LRRTM4, LSM14A,
LSR, LTBP1, LTBP3, LTBR, LYPD3, LYPD6B, MAB21L4, MACROD2, MAF1, MAFG, MAG, MAGEA1, MAGEA12, MAGEA2, MAGEA2B, MAGEA3, MAGEA4, MAGEA6, MAGEA9, MAGEA9B, MAGEB16, MAGEC1, MAGEF1, MAGI1, MAMDC2,
MAN2A2, MAN2B2, MANEAL, MANSC1, MAP1S, MAP2K2, MAP2K5, MAP2K7, MAP3K14, MAPK11, MAPK14, MAPK15, MAPK4, MAPK8IP1, MARCHF2, MARK3, MARK4, MARVELD1, MAT1A, MATN3, MAU2, MBOAT7, MCF2L, MCOLN1, MCOLN3,
MCUR1, MDGA1, MEA1, MED12L, MED19, MED25, MED26, MED29, MEGF6, MEGF8, MELTF, METAP2, METRNL, METTL6, MFAP2, MGAT4B, MGST2, MIB2, MICALL1, MIGA2, MKRN3, MLF2, MLLT11, MLST8, MMACHC,
MMP15, MMP16, MMP24OS, MOGAT1, MOGS, MORF4L1, MPST, MPZ, MPZL1, MRAS, MRGPRF, MRTFA, MTCH1, MTMR14, MTX2, MXRA8, MYADM, MYEOV, MYL11, MYL12B, MYL5, MYLK4, MYOZ1, MYPOP, N4BP3,
NAA60, NADK, NADK2, NAPRT, NAPSA, NAT9, NAXD, NBPF26, NCAM1, NCAPG, NCCRP1, NCF2, NCOA1, NDRG2, NDST2, NDST3, NDUFA1, NDUFA13, NDUFA3, NDUFA6, NDUFB9, NDUFC2, NDUFS5, NECTIN2, NEFH,
NEK9, NELL2, NEU2, NEURL1B, NFE2L1, NFIX, NHSL3, NIBAN1, NINJ1, NINJ2, NIT2, NKD1, NKX2-5, NLGN1, NLRP1, NLRP2, NLRP6, NNT, NOMO2, NOVA2, NPAS2, NPC2, NPIPA2, NPIPA8, NPIPB11,
NPRL3, NPTXR, NPY1R, NR0B1, NR1H2, NR1H3, NRBP2, NRCAM, NRG4, NSD1, NSG2, NUCB1, NUDCD3, NUDT16L1, NUMA1, NUMBL, NUTM2E, NXPH4, NYNRIN, OBSL1, ODAM, OGDH, OLFML1, OPN3, ORAI2,
OSBP2, OSER1, OSGIN1, OSGIN2, OSR2, OVOL1, OXNAD1, P2RY1, P3H4, P4HTM, PABPC4, PABPC4L, PACSIN1, PADI2, PAIP1, PANX2, PARD3B, PARG, PARM1, PARP3, PARP6, PARVA, PASD1, PBLD, PCDH1,
PCSK5, PCYT1A, PDCD6, PDE4B, PDGFD, PDK2, PDLIM1, PDLIM3, PDPK1, PDPR, PEF1, PELI3, PET100, PEX16, PEX7, PGAP2, PGCKA1, PGLS, PHEX, PHF1, PHF12, PHF20L1, PHKA2, PHTF1, PICK1,
PIGG, PIGH, PIGS, PIGT, PIGX, PIGZ, PIK3C2B, PILRB, PIR, PJVK, PKDCC, PKIG, PKP1, PKP2, PLAAT3, PLAGL1, PLAT, PLCD3, PLCE1, PLCG1, PLCL2, PLCXD1, PLEKHA2, PLEKHG6, PLOD1,
PLPPR4, PLTP, PLXNA1, PLXNA2, PLXNB2, PLXND1, PM20D1, PNKD, PODXL, POFUT2, POLM, POLR2F, POLR2J3, POLR2K, POMGNT1, POMT2, PPFIA1, PPFIBP2, PPIAL4G, PPIC, PPP1R11, PPP1R12C, PPP1R13L, PPP1R16A, PPP1R37,
PPP2R2C, PPP2R5C, PPP4C, PPP4R3C, PPP6R2, PRDX2, PRDX5, PRKAG1, PRKAR1B, PRKAR2B, PRKCH, PRKCQ, PRKCSH, PRKRA, PRKRIP1, PRPF18, PRPF38B, PRR12, PRR15, PRR5, PRRG1, PRRG2, PRRT1, PRRT4, PRSS27,
PRSS35, PRSS56, PRXL2A, PSD4, PSENEN, PSG8, PSMA5, PTDSS2, PTGES, PTGFRN, PTGIS, PTGR1, PTK2, PTK2B, PTK7, PTMS, PTOV1, PTPMT1, PTPRK, PTPRS, PTPRU, PXDC1, PXDN, PXYLP1, PYCR3,
PYGO1, QARS1, QPCT, QPCTL, QPRT, R3HDM4, RAB11FIP3, RAB11FIP4, RAB15, RAB42, RAB43, RABEP2, RABL2B, RAD23A, RAD50, RANBP17, RANBP9, RARB, RARRES1, RASD2, RASGEF1A, RASGRF1, RASL10B, RBM33, RCAN2,
RCN1, REPIN1, RER1, REX1BD, RFXANK, RGMA, RGS10, RHBDL1, RHBDL3, RHOD, RHPN1, RIMS1, RMND5B, RNF112, RNF130, RNF135, RNF144A, RNF144B, RNF185, RNF19A, RNF217, RNF222, RNF24, RNF40, ROBO1,
ROPN1L, RORB, RPL13A, RPP38, RPS11, RPS12, RRAS, RTKN, RTN3, RUFY2, RUSF1, RXRA, S100A1, S100A8, S100P, S1PR5, SACK1H, SAMD10, SAP18, SAP30BP, SAP30L, SARM1, SATB1, SBF1, SCAF1,
SCAMP5, SCAP, SCARA3, SCARB2, SCARF2, SCD5, SCPEP1, SCRIB, SDF2, SDF4, SDHAF1, SDR42E1, SEC11A, SEC24C, SEC61A2, SELENOP, SELENOW, SEMA3B, SEMA3D, SEMA3F, SEMA4A, SEMG1, SENP2, SENP5, SEPTIN3,
SEPTIN5, SERF2, SERGEF, SERHL2, SERPINB5, SERPINH1, SERTAD4, SESTD1, SETBP1, SETD2, SFRP1, SFTPD, SGSM3, SH2B1, SH3BP1, SH3BP4, SH3BP5, SH3GLB2, SH3PXD2A, SH3TC2, SHARPIN, SHISA5, SHISA9, SIM2, SIN3B,
SIRAL2, SIRPA, SIRT2, SIRT5, SIX2, SLC12A5, SLC12A7, SLC15A1, SLC19A3, SLC1A3, SLC1A4, SLC1A6, SLC20A2, SLC22A14, SLC23A1, SLC24A1, SLC25A12, SLC25A38, SLC26A11, SLC26A2, SLC28A1, SLC2A11, SLC2A8, SLC35A2, SLC35B2,
SLC35E4, SLC35H1, SLC36A1, SLC38A12, SLC39A4, SLC39A7, SLC39A9, SLC44A2, SLC44A3, SLC46A1, SLC49A3, SLC4A11, SLC52A2, SLC5A11, SLC5A6, SLC66A2, SLC6A17, SLC9A2, SLC9A8, SLC9D1, SLCO3A1, SLIT3, SLITRK1, SLPI, SMAD6,
SMARCD3, SMCO4, SMG9, SMIM22, SMIM29, SMIM7, SMOX, SNAPC2, SNCA, SNRNP70, SNRPN, SNX15, SNX7, SOCS1, SOCS5, SOCS6, SORCS2, SORT1, SOWAHB, SOX15, SP8, SPARC, SPCS1, SPECC1L, SPEG,
SPHK2, SPINT2, SPIRE2, SPNS1, SPNS2, SPNS3, SPTBN5, SPTLC2, SQSTM1, SRGN, SRP14, SRXN1, SSPN, SSTR1, ST3GAL1, ST3GAL4, ST7L, STAP2, STARD10, STOX1, STRA6, STRN4, STX5, STXBP6, SUGP2,
SULF2, SULT1A2, SUMF1, SUPT4H1, SUSD5, SVEP1, SVIL, SVOPL, SYCP2L, SYF2, SYNGR1, SYNGR3, SYVN1, TAB1, TACR1, TADA3, TAF3, TALDO1, TAOK2, TBC1D10B, TBC1D16, TBC1D17, TBC1D22A, TCEA2, TCF20,
TCF7L1, TCF7L2, TDRD15, TEAD1, TEAD3, TECPR2, TEN1, TENM1, TEX264, TFAP2C, TFE3, TFG, TFPI2, TFPT, TGFB3, TGOLN2, THAP7, THEM6, THNSL2, THSD7A, TIGD5, TIMP3, TIRAP, TJAP1, TLE2,
TLE3, TM4SF19, TMCC3, TMED1, TMED10, TMED4, TMEM115, TMEM117, TMEM143, TMEM179B, TMEM184A, TMEM184B, TMEM185A, TMEM198, TMEM240, TMEM254, TMEM259, TMEM38A, TMEM40, TMEM43, TMEM52B, TMEM62, TMEM71, TMEM9, TMEM94,
TMPPE, TMPRSS2, TMSB4X, TMTC1, TMUB1, TNFAIP2, TNFRSF21, TNFRSF8, TNK2, TNS3, TOMM7, TOR4A, TP53BP1, TP53I13, TPCN2, TPD52L1, TPM1, TPT1, TPTEP2-CSNK1E, TRAK1, TRAPPC3, TRAPPC4, TRAPPC5, TRAPPC6A, TRAPPC9,
TREX1, TRIM16, TRIM41, TRIM44, TRIM62, TSEN34, TSEN54, TSG101, TSKU, TSPAN14, TSPAN17, TSPAN2, TSPAN3, TSPYL1, TSSK6, TSTD1, TTC17, TTC22, TTC28, TTC7A, TTLL1, TTLL10, TTLL7, TUBE1, TUBGCP6,
TWIST1, TXLNA, TXLNB, TXN2, TXNDC2, TXNL4A, TXNRD1, U2AF1L4, UBA52, UBE2F, UBE2Z, UBE3B, UBFD1, UBL3, UBN1, UBXN1, UBXN10, UCHL1, UGGT2, UGT1A1, UGT1A10, UGT1A3, UGT1A4, UGT1A6, UGT1A9,
ULK3, UNC119, UNC50, UNC5A, UNC5B, UNC93B1, UNK, UNKL, UQCRB, USF2, USP19, USP40, USP6NL, UTS2, UXT, VCF1, VCX, VCX3A, VCX3B, VGLL1, VIPAS39, VIRMA, VPS13B, VPS26C, VPS28,
VPS37C, VSIG2, VSIR, VWA5B2, WASHC2C, WDR20, WDR6, WDR83, WDR83OS, WFDC2, WFS1, WHR1, WIPI2, WNK2, WNT11, WNT6, WNT7A, WNT7B, WNT9A, WWC2, WWC3, WWP1, XAGE2, XK, XKR9,
XRRA1, YJU2B, YKT6, ZBTB22, ZBTB42, ZBTB7A, ZC3H13, ZC3H3, ZC3H7B, ZDHHC13, ZDHHC14, ZDHHC18, ZDHHC3, ZDHHC4, ZFAND3, ZFP3, ZFP41, ZFP64, ZFPL1, ZFPM1, ZFTRAF1, ZFYVE21, ZKSCAN3, ZMIZ1, ZMYND11,
ZNF16, ZNF213, ZNF219, ZNF229, ZNF250, ZNF251, ZNF263, ZNF274, ZNF311, ZNF34, ZNF358, ZNF362, ZNF384, ZNF385B, ZNF428, ZNF473, ZNF503, ZNF517, ZNF560, ZNF575, ZNF580, ZNF592, ZNF621, ZNF623, ZNF629,
ZNF646, ZNF655, ZNF662, ZNF676, ZNF7, ZNF704, ZNF707, ZNF747, ZNF764, ZNF768, ZNF771, ZNF783, ZNF791, ZNF853, ZNF865, ZNF880, ZNRF1, ZRANB1, ZSCAN12, ZSCAN18, ZSWIM9

Down-regulated or lower (1236):
RBPMS CHMP2B PCDHA13 PMP2 CACUL1 CNTN1 NOMO3 INTS6L SLC16A7 AGPAT4 ADGRG6 CARNMT1 PSMD5 ZP3 DPYSL3 PMCH ZNF268 RFTN1 CNTROB CHMP4B THEMIS2 HOOK1 FOXD1 TBK1 SHQ1
MTMR9 NCOR1 TNFRSF6B TGFBI SLC25A36 XCL1 GATC LTN1 CERT1 ATP11C GALNT3 FKTN CD68 ZNF891 LACTB2 EDIL3 GOLGA8A CRLS1 RASGRF2 ABHD3 MIER1 RTRAF PNPO LNX1 RPRD1A
AP1G1 ZNF532 MUC13 GRB14 TRABD2B GK5 ARMCX5-GPRASP2 DDIT4 AOC1 BNC2 PARP2 SRGAP1 GPC6 VOPP1 RASAL2 CPT2 PITPNM2 TRUB1 MYSM1 RPL9 PCDHGB5 MORF4L2 MAPK8IP2 AKIRIN2 NTAQ1
SHROOM2 ABCB7 SH3BGRL CAVIN2 CNNM1 ANKRD18A HOXB9 SNX9 ZNF665 BATF3 EML4 UBAP1 POTEF CPA6 KIF1B CHCHD7 PNPLA4 BTG3 UBR5 MYBL1 H2BC9 GALNT15 AATF CNST ZFAND6
RPGRIP1L TWF1 MAGED4 SEC22A PCDHA12 FAM234B STEAP1 POLK PLXNC1 STXBP5 MYH10 LNPEP USP25 CDYL HINT2 HMGN3 CSPP1 PHF20 GJA1 ACTR3 KCNAB3 CDH15 MIS12 TNFRSF10B PGM2
PTGFR VAMP7 SPTSSA UPRT CHD8 ITCH WASHC4 HMGCR ZNF462 SRGAP2B CENPV GOLM1 LPP SNX16 NSUN4 COG4 ENPEP BAG4 C12orf75 PNMA8A MOGAT2 SEC23A METTL3 AARS1 PHACTR4
PMAIP1 FOXP1 HIP1 RNF10 BNIP3 AREG TGIF2 MT1A DARS1 MZF1 ZNF37A RPL23 CCBE1 ASL DNAH11 ZC2HC1A RAB3B VPS35L CBL PRSS3 DDHD1 BCL2L15 AFDN ARHGAP18 GNS
CD2AP RAB6B KBTBD11 EIF4G3 ANTXR2 GLRB HEATR3 NME7 ENO1 STK31 FLVCR1 PCSK1N PPP1R3B CCDC198 SPATS2L BHLHA15 VASH2 ZNF578 TPK1 CELF2 TERT SEC24B DHX57 ARL5A SLC37A2
BSPRY ZSCAN1 HOXB13 PGK1 SLF2 XPNPEP1 NOS1AP GPER1 FRYL TLL1 ANXA1 ACSL4 ZNF711 AMIGO2 NPTX2 CMPK1 ZFAND1 PHETA2 GOT2 GALNT5 UHMK1 HIF1A SNTB2 HMGA2 SGSM2
FKBP3 MON2 CEP250 COBLL1 ELOVL6 RPL36AL MAP2K4 HS3ST3A1 FAM162A FGF13 RNF125 HDHD2 ACLY PRKACB LRRN4 EPS15 DNAJC22 CYBA DCBLD2 CHURC1 ELL2 PSME2 RALGAPA2 SCD ZFHX4
ANKRD13C MEX3B SIAH1 ZBTB10 TWIST2 TIMD4 GLIS3 BICC1 HDIP1 TSC22D2 EEF1A2 EGFLAM SDHAF3 CAAP1 ZNF18 RHOBTB3 RSL24D1 INO80D TRPV1 STX8 WDR75 KIF20B STX1A MYO10 SGK3
TBCE NRP2 LRRC3 RALGPS2 LRRC40 SCGB3A2 FBXL5 MTUS1 DPY19L1 FZD9 TXNDC12 WDHD1 ZBTB44 FNTA GGT7 U2SURP EIF4E3 GSPT2 SLCO1B3 FNIP2 RNF138 SRBD1 TENT4B PPIG S100A2
RLIM MAP3K15 LONRF1 UTY ATP2A2 PRDM8 CTSS DCP2 ADAT2 PAG1 SAV1 SERBP1 PPIP5K2 ATP10A NRK ARFGEF1 LY6K DNAAF2 CT83 SSX4B SEC61G TTC21B PTPRZ1 ZNF454 HABP4
RAP2C ZC3H8 NEK6 PIAS2 PLIN3 CMC4 OS9 GDAP1 ARPC3 HFE CDC73 FAM117B OTUD7A AK4 ZNF273 FBXO21 PPP1R12A ECHDC2 ZC4H2 STK17A CAMSAP1 ZFP90 PHLPP1 NKX2-1 TDRKH
SBNO1 IRAK4 KLF13 FGF5 ZNF718 PPA2 FSD1L HNF1B MID1IP1 NUDT4 FAM199X PYGL OR4C6 GSTCD MPP7 MIGA1 PRORP PDPK1 BHMT2 NRG1 IGDCC4 TANGO6 GUF1 ITGB1 TOPORS
CFH ZNHIT6 ODF2L ARMC10 SLC35D2 NRP1 RAB29 CCDC14 UGCG TANC1 ASNS ZNF667 LPCAT1 PAPOLA ZNF470 GNPDA2 POU2F1 ISL2 FXR2 ZNF280A TLN1 CRYBG3 ZMYM1 SLC6A11 ELAC2
MIDN FAM216A ARHGEF15 GTF3C3 ENO2 CXCL5 SLAMF7 PCDHA3 TMEM91 CLEC11A ZNF107 PKN3 MLLT3 MAP10 KCNQ3 PRDM16 MMD TINAG LYPLA1 CAV1 WDSUB1 TMPRSS4 ARHGAP44 SDCBP FASTKD1
AGMAT HMGN5 ZNF626 ACO1 ARF6 UBE2W TOX3 ABCC4 ANO2 STPG1 EMD PRTFDC1 SRP72 BLID ARSJ RPH3AL PRPF40A ARK2N MBNL1 ACAD8 STC2 UTP25 FIGNL2 HPGD RDH11
RBMS3 HPS3 SLPI FAM50A LYRM7 STAG2 GABPA NRIP3 OSGEP ALG6 CAND1 SOD2 GNPAT ERO1A TPGS2 DOCK4 BCOR IL6R SERPINA1 VCPIP1 DDAH1 OXA1L SDR16C5 RSPRY1 KIF21B
VEGFA PLOD2 CNTLN ZYG11A HIPK2 PIK3R5 KDM4C SOAT1 KLRG2 TDP1 TMC7 NT5E ARPC1A TMSB15C PPP1R1C AOC2 ARPC1B ST3GAL2 GCNT2 ERICH2 PIP4K2A SEMA3A CAV2 TERF1 CTHRC1
LCOR CHMP4C SLC16A12 ANOS1 CEBPZOS ACBD5 KLHL27 ABR UNC13B TMEM87B BMPR1B RAC2 ACVR1 KYNU GTF2H3 ZNF654 G2E3 SEC14L4 CKB FBXL13 MITF ZNG1F BTF3L4 NBPF8 FOXA2
DNAJB5 BROX LAMA2 PCDHA11 PRKD3 IL20RB DYNLT3 HOXA10 LPIN1 MT2A EI24 CSF1R CDS2 APOL1 SREK1IP1 C10orf95 NEB MTFR1 MTCL3 WRAP53 CCDC88A BRCC3 STYX NHLRC2 GYG1
SRPK2 MTR EGFR TCEAL4 VPS26B TMPRSS11E APAF1 SLCO2A1 ZCCHC9 NALF1 RABEP1 IL31RA OVOL2 AZIN1 CASP6 RCC2 FANCM GALC GSTT1 AGTPBP1 UACA ZNF141 CAB39 BRDT DDX24
SC5D DSCAML1 TRAPPC1 ADSS2 LIAT1 GPC2 CYB5R5 SYT14 PTBP3 PKIA PCDHB8 RO60 NREP EEPD1 PROS1 NCOA2 SLC39A10 FAM89A VSIG2 KRIT1 STOM ZNF692 STRN3 CHD7 HOXD9
AZGP1 SELENBP1 GMNN GPR15 SMAD5 CCDC68 GBE1 ZSWIM6 SLTM EID1 CXorf38 SRPX ZBTB38 XRCC4 PXK ITGA5 HSPA13 FAM3C PRICKLE3 TCF24 TFCP2 BTAF1 PSMA6 COL4A1 PRKAA2
MPV17 HSD17B4 ESF1 NUP43 PPP2R5E EXOC1 ZNF518B CASK NFIL3 FASTKD2 SEMA4B DTNA OSBPL8 ALG10B RTL1 UBE2K HOXA5 CDH4 STK39 NHERF2 TMED5 PDZD8 RFLNB PLXNB3 COL4A2
TRIM55 PIKFYVE IMPA1 PROCR XAGE1A PTGS1 MKX HKDC1 GNG4 PGM5 GRK3 FBXO17 PRKAB2 F2R ELOVL4 SOS1 SUPT16H ARL14 LONP2 GTF2H2C RLF CNKSR3 ZNF678 TFB1M HTR3A
MMP24 MRPS35 OR2M3 HILPDA FOCAD FIGN MMACHC FOXN3 TM4SF18 MAGED4B FEM1C NARS1 GBP6 IAH1 NCKAP5 ELOVL7 DCPH1 KIAA0586 IPO8 CCDC18 AP4S1 GBGT1 CADM1 ZNF736 SGMS2
OLFM4 PRR13 AOX1 TMEM256 LIAS FOXN2 ASXL2 FGGY PAPLN PLP2 TBC1D30 PAPSS2 ZNF569 BUB1B-PAK6 UBAC1 COL17A1 RBPJ RNF11 ZYG11B GPN3 ZCCHC8 TMEM170A RPL26 PRXL2C CD109
POU4F1 MOB4 PRDM10 CEP170 GPR87 APBA2 BCL10 FANCL VIM NAA30 CXADR RBMS2 CCZ1B NOAZFP FAM171A1 TAF1B STARD5 RUNX2 SNX30 ALDH2 TRIM6-TRIM34 TCF7L2 KALRN TRNAU1AP ZNF92
CCDC125 HNF4G ZNF618 BRMS1L PPP1R14A SMU1 EREG IKZF5 ACTR2 ELP2 FKBP5 CCNG1 TTC5 CNTNAP2 CASP8 ZNF286A CBFB PLIN2 ZNF84 TNNC1 C18orf54 WARS1 IDH1 NR5A2 TIA1
SLC16A3 LANCL2 GCA YME1L1 INSIG1 NEFM ZNF23 ZNG1A SRP9 TRIM10 MPRIP BAZ1A CD200R1 MYLK TANK HOXB2 DTWD2 C1orf216 POC1B LAMC3 SPRED3 NNMT ALKBH8 VXN APEX1
DARS2 CLTCL1 TOX4 MGLL RPS4Y1 TMSB10 KIDINS220 IGF2BP2 SCAMP1 KLHL23 KCNQ5 HAUS6 FOXL1 RSBN1L MSN INTS8 STARD3NL SMARCAD1 MALRD1 CHDH ATF7IP2 DTX3 TFPI FBXO28 MXRA7
WDR12 FDFT1 YTHDC2 HAVCR1 NAGS SLC7A8 BNIP3L TRIM66 C21orf91 CLDN12 ORC5 PIN4 PCNX4 PCDHB2 OSGEPL1 MEIOC PCED1B SKIC3 ASB2 MSX2 DIP2A SLCO5A1 BEND7 GMPR2 DYNC2H1
PFKFB3 CFL2 WASF3 SYNE1 TMEM245 PCDHA10 KANSL1 THOC2 PI15 PTAR1 SMAP2 ATP6V1C1 TUBB3 RRM2B CARD16 TRMT10B ELOC CRYZ CFLAR SLC38A11 RNF115 MTRF1 SPATA6 IDH3G CGREF1
RAB2B SSX4 SDC2 TTLL11 SERPINA2 JPH1 ZNF680 SRSF12 MAP3K21 PGBD5 EFR3A KIF21A KLHDC7A RBM41 KHDRBS3 MIB1 COX10 GALNT9 STARD4 CHST6 ADTRP F8A1 HCAR1 NRIP1 MAGEB2
PGM1 TRMT5 PCDHB13 NONO TMEM131L BZW1 STXBP4 ATP8B2 JAK1 RASSF6 HNRNPH2 CD70 ZNF287 CDC27 GNPNAT1 DOCK7 LSM12 ASXL1 ZNF395 FGFR2 STX2 EGLN1 SFR1 UBA3 SRC
TENT5D USP15 GPR143 COASY NEU3 UBE2R2 NFXL1 KIAA0753 FLNC STYXL1 CAPZA2 LSM11 LRIF1 BCAT1 PLS1 RINT1 RPE SFTA2 AJUBA TERF2 ZNF730 CARS1 DICER1 UBE2M NRSN2
OTUB2 RGS4 ANKRD44 PKIB EPRS1 TAPT1 AOAH MTHFD2 TCEA1 SMARCA2 DIXDC1 BCL2A1 ATG2B PAEP POF1B ANKIB1 RFX7 ZNF557 AWAT2 C1orf226 PSD3 CREB1 SPESP1 TBX3 ST6GALNAC5
POLR2A C6orf141 ARLN AEBP2 VCAN PPP4R3A DDX43 ACTR10 MTAP EMP3 ATG4C PRMT5 MPHOSPH9 DSC3 SNX6 DLX6 GALNT18 TOP1 SLC25A2 RBM7 ARMCX5 ATM RFXAP SLC6A3 CTNNA1
BEND4 C1orf50 ZNF138 PTEN SCN8A ASPH SNAPC3 NFIB LDAH SYNGAP1 GLRX3 RHOU TPBGL CRYBG1 ERICH1 SMC1A DPP4 KDM6A TMEM218 G0S2 AGAP2 RAPGEF6 C19orf81 SLC22A3 CHD9
TOX ZNG1E FSBP CCDC169 AMMECR1 PLAU EYA3 ID2 TMX1 STAU2 NALF2 TMEM69 TRABD2A NPC1 UBA6 GPR137B HHLA1 RRAD TRPM2 ERC2 CDK4 C6orf120 DSCAM CFAP251 NFRKB
XPR1 MYEF2 CDC42SE2 HOXA1 HECTD2 MRPL42 TRNP1 PPP4R4 TAF9B DTD2 CYB5B PIGN PAPPA2 PYGB PHKA1 TTC19 OSBPL10 TLCD4 TTLL2 CHST10 USP43 CYRIB EIF4EBP1 TASOR SP9
GPBP1L1 ERI1 BRWD3 COPS5 RAB2A POP5 PPFIA4 EXOC5 RDH10 PUS7L SLC7A2 CDKN2A BASP1 CHIC1 TMEM154 ADRA2C RPE65 KLHL8 KLHL4 AMER2 RAB9B UGP2 SHOC1 NTNG2 DCUN1D4
PCDHB12 PLEKHA5 SCO1 SNRNP48 TNFAIP8 PMS1 DSG2 HS3ST3B1 CGGBP1 DOP1A STRADB RPGR HOMEZ GSKIP FAM135A VPS35 GJB7 SYNRG SYT16 RNF212 PTPN13 UPF3B SPA17 SH2D5 SPMIP4
PKHD1 DERA GNG12 SMIM10 NEDD1 TXNDC17 RNF181 FRMD5 EEF2K CXCL2 IFI16 TSPAN5 BCL11A ZNF195 MED12 TMEM200B KCNV2 ZNF143 ELK4 IBTK PALS1 RPL7 THBS2 IL10RA RTL5
STX6 EIF4A1 DSG1 MARCHF7 METTL5 ELFN1 ZNF597 RAP1B AP2B1 VAMP5 ARSL PON2 PTPDC1 CD302 ZNF232 MEIOB RRAGA PPP1CB ANKDD1B PCDHA6 ZFP82 MYOF RIPK2 CHEK1 UNC93A
NUP133 HDGFL3 PIK3CB PAX9 LRRIQ3 ACACA GTPBP10 UBA1 PLPBP PHIP RTL3 UBR3 CNOT1 HOXC10 ZNF280C KCNIP3 RGS2 NUDT7 ERBIN RECK HSPB1 MOB1B ZNF670 DMXL2 SLC4A7
PXMP2 VBP1 TMEM70 SORL1 ZZZ3 CNOT6 SGCB NOX5 CCT8 RIC1 C14orf119 HAUS4 MERTK TMEM102 SNRNP27 IRF8 FAM241A NRDC IQCB1 ABCB1 SEPTIN10 FASN HAS3 OSMR IBSP
MAP4K5 MAP3K7CL FAM86B1 PIP4K2C ZIK1 B3GNT6 SLC30A9 HIBADH PHF6 NOB1 KCTD14

Gene set: GSE193258,GSE193259 9 V 0 OSIMERTINIB HUMAN
Study: GSE193258, GSE193259
